Organism: Mus musculus
Source: Enrichr library RNAseq Automatic GEO Signatures Mouse
Set type: genes differentially expressed between conditions of a GEO RNA-seq study

Up-regulated or higher (250):
Rhoq, Styk1, Kazn, Rbp1, Ly6d, Tmem45b, Cd63, Anxa5, Fermt1, Usp43, Krt18, Spats2, Bmp8b, Dhrs9, Trim30a, Scn1b, Gltp, Entpd2, Ssbp4, Diaph3, Fads3, Ankrd1, Ubd, Slc22a12, Meltf,
Src, Cit, Uap1l1, Trpv4, Slc16a14, Mthfd2, Ctss, Casp12, Slamf9, Tubb2a, Abcc5, Adgrg1, Spon2, Elovl7, Arhgef10, Cystm1, Slc19a3, Spata6, Wnt16, St14, Map4k4, Tmem200b, St6galnac2, Vsig10, Spire2,
Cgref1, Anxa2, Ica1, Pkp3, Kif20a, Stap1, Hkdc1, Loxl2, Usp20, 1700025G04Rik, Glis2, Gbp9, Galns, Fgf21, Ccdc149, Myo7b, Sox4, Rasal1, Plp2, Ptrh1, Mab21l4, Muc4, Apobec3, Slc25a4, Ttll7,
Rcan3, Icam1, Itih5, Septin11, Cd44, Cd68, Atp6v0e2, Spats2l, Krt8, Ahnak, Iqgap3, Psat1, Pik3ip1, B4galt6, Bex2, Top2a, Nedd9, Cx3cr1, Bicc1, Lrp8, Neurl1a, Tpx2, Racgap1, Sorl1, Abcc4,
Myzap, Pck2, Il1rn, Plpp2, Mfge8, Palm, Arhgap8, Acsl4, Lratd2, Ypel4, Lgals1, Serpinb6a, G6pdx, Myo5c, Itga6, Kcnmb2, Chmp4c, Shroom4, Fam81b, Cd200l1, Arhgef2, Adamtsl5, Gipc2, F2rl1, Slc39a4,
Sh3bp4, Sybu, Fez1, Rragd, Gpx3, Abr, Myo15b, Laptm4b, Col4a1, Knl1, Gdnf, Pip4k2a, Gm13751, Spmip11, Ier5, Slfn2, Sparc, Slc1a4, Fam187b, Tagln2, Crtap, Insyn1, Sqstm1, Nucb2, Slc7a11,
Pakap, Myadm, Pak6, Ddr1, Slc5a9, Tnfaip3, Sema3b, Glo1-ps, Sirpa, Guca2b, Atp2b2, Arhgdia, Syt14, Aldh18a1, Slc16a6, Mmp27, Col8a1, Panx1, Adam15, Cib3, Tgfb2, Tm4sf20, Enkur, Emp2, Trim35,
Ca13, Lcn2, Dmpk, Tmprss2, Cstb, Pdgfb, Ncoa7, Il17rd, Evc, Cul7, Tpm4, Cd93, Pfkp, Cotl1, Gramd1b, Rnase1, Wif1, Cybb, Sycn, Spp1, Abcc1, Ogdhl, Lif, Parm1, Ckap2l,
Jpt1, Ccnb1, Tmem116, Slc52a2, Tinag, Myof, Slc3a2, Csprs, Csrp1, Cachd1, Mxd3, Ly6e, Dstn, Igf2bp3, Npdc1, Septin6, Slc44a3, Arhgap22, Tspan15, Cdc42se1, Npc1l1, Tuba1c, Bco1, Inava, Misp,
Fndc3b, Cyb561, S100a11, Fam124a, Tdrd12, Myot, Tmem106a, Niban1, Ifi30, Tspan17, Tlcd5, Mlkl, Arhgef6, Slc1a1, Rtn4r, Rap1gap2, Mtmr11, Tff3, Myo5a, Arhgap27, Iqgap1, Gls, Gpr137b, Pttg1, Slc11a1

Down-regulated or lower (250):
Adh7, Igf1, Mup16, Gstt3, Trhde, Cyp2c38, Ppp4r3a, Mup14, Arid4a, Kmo, Hpd, Narf, Homer2, Macrod1, Mup-ps14, Slc10a1, Epb41l4b, Aspdh, Txndc15, Pals1, Bbox1, Aqp9, Proc, Srd5a1, Cfhr3,
Ptgr2, Il1rap, Zap70, Avpr1a, Mup3, Mup15, Pygl, Tedc2, Cnmd, Srp54b, Pnpla8, Mark3, Zc3h14, Degs1l, Igfbp2, Gphn, Adtrp, Sec23a, Ubxn2a, Igfbp4, Inf2, Abcb10, Ldah, Synj2bp, Prodh, Phyh,
Sgpp1, Mup13, Klkb1, Rbm25, Nr1i3, Hsd3b2, Psen1, Mup9, Lrtm1, Cyp2f2, Bag5, Cyp2c37, Pxmp2, Cyp7b1, Gstt1, Paox, Lama3, Ugt2a3, Setd3, Gas1, Pkdcc, Txnrd2, Abcd4, Gtpbp4-ps1, Arf6,
Bphl, Mup-ps1, C1rl, Slc16a10, Aspg, Dock4, Lpin1, Adss1, Cps1, Tanc2, C8g, Prlr, Dtd2, Serpina4-ps1, Igfbp5, Gfra1, Atg2b, Slc46a1, Acaa2, Mup1, Jph1, Papss2, Acsm5, Dpyd, Cyp1a2,
Rmdn2, Mrnip, Ang, Gpat4, Nudt7, Rdh16, Iah1, Ahcy, Gm6685, Notum, Tmem100, Cipc, Slc25a47, Klf1, Dhrs7l, Pomt2, Txnrd3, Cyp3a11, Adi1, Cimip3, Acss3, Arhgef26, Mup-ps18, Slc25a25, Ppm1a,
Mup17, Mup5, Nxpe2, Sult2a8, Entpd8, Mup-ps16, Clcn2, Etnk2, Cyp2d40, Serpina1d, Cyp27a1, Sugct, Cyp4f13, Oat, Scp2, Lmf1, Polr3g, Oaf, Slc25a21, Fam107b, Slc7a2, Lcat, Gm4952, Bco2, Hibadh,
Mup-ps13, Mia2, Serpina3c, Adam11, Ces1b, Dnaja4, Fgfr4, Agmat, Cyp2c50, Slco1b2, Akr1c12, Cyp2c54, Abcb11, Ntm, G6pc1, Cyp2c23, Ciart, Zfp125, Zfp979, Aldh6a1, Elovl3, Pcnx1, Pecr, Por, Slc27a5,
Col5a2, Zfp36, Ahr, Ces1e, Slco1a1, Slco2b1, Mpped2, Apoa2, Smim13, Hspa2, Cat, Serpina3k, Ttc39c, Hgd, Asgr2, Nlrp6, Serpina1b, Serpina1a, Ppp1r9a, Grid1, Sdr9c7, Rab10, Cib2, Mcm10, Npr2,
Kcnk5, Entpd5, Cdh18, Gpld1, Alas2, Cpox, Enpep, F11, Saa4, Lactb, Ass1, Hbp1, Mafb, Cyp2c67, Ptms, Hectd2, Tmem86b, Ca5a, Uroc1, Apol7a, Iigp1c, Olig1, Lipc, Cpeb2, Agmo,
Ces2a, Mup2, GM28046, Peds1, Peli2, Rnase4, Slc39a9, Serpina1e, Mfhas1, Aldh8a1, Slc22a28, L2hgdh, C8a, Mkx, Cbs, Asb18, Albfm1, Gstz1, Hhip, Hyi, Smc6, Map4k5, H2-Q10, Slc29a1

Set: Upregulated Preneoplasia Stressed Hcc-Initiating GSE77323 1
Study: GSE77323
